Gene set: LY-2584702 (tosylate salt)_Panc 03.27
Species: Homo sapiens
Database: Harmonizome dataset Tahoe Therapeutics Tahoe 100M Perturbation Atlas
Description: LY-2584702 (tosylate salt) perturbation in Panc 03.27 cell line (Tahoe Therapeutics)
Set type: drug perturbation
Association: gene-drug perturbation associations by differential expression of gene following drug perturbation
Measurement: gene expression by RNA-seq

Increased expression (100):
PABPC1 GAPDH TXNIP LOC102724023 HNRNPA1 LDHA EEF1A1 SMAD3 BRD2 B2M HIVEP2 ARHGAP26 PCLO MYH9 CCNL1 MCL1 INTS6 ARRDC3 ZSWIM6 VMP1 UBC MYO5B TGM2 NDRG1 NAV2
EIF4G2 DSPP TNIP1 G0S2 CTNNB1 UBE2H NFKB1 ARIH1 HSP90AB1 EEF2 HUWE1 EIF4A2 APLP2 PPP1R15A PCBP2 ABTB2 KDM6A ATF3 RPS12 FNDC3B NCEH1 KTN1 SLTM ANO6 SOX9
SIK3 PRRC2C TJP1 RPL21 RPL3 KRT17 BHLHE40 TPI1 OPTN MGAT5 WWC1 GPHN MAP4K4 IL6ST IGF2BP2 GALNT2 CLDN4 ESYT2 GPRC5A NR3C1 YBX3 LRRC59 MSN TNFAIP2 MED13
CLMN LUC7L3 SIPA1L1 WAC EIF4G1 UBA6 DIAPH1 PTPN14 EIF1 PICALM GOLGA4 TAPBP AP2M1 PKM AREG CRIM1 KPNA4 FOSL1 ADM UBE2E2 DHRS7 PPFIBP1 P4HA1 UBASH3B SFPQ

Decreased expression (100):
- PTMA (prothymosin alpha)
- TPT1 (tumor protein, translationally-controlled 1)
- FN1 (fibronectin 1)
- LMO7 (LIM domain 7)
- TPM4 (tropomyosin 4)
- HSPA5 (heat shock protein family A (Hsp70) member 5)
- CANX (calnexin)
- FUT8 (fucosyltransferase 8)
- TMSB4X (thymosin beta 4 X-linked)
- TMSB10 (thymosin beta 10)
- AHNAK (AHNAK nucleoprotein)
- VCL (vinculin)
- RPL35A (ribosomal protein L35a)
- TM4SF1 (transmembrane 4 L six family member 1)
- ANXA2 (annexin A2)
- SYT14 (synaptotagmin 14)
- ACTG1 (actin gamma 1)
- EPS8 (EGFR pathway substrate 8, signaling adaptor)
- DSG2 (desmoglein 2)
- ARHGAP5 (Rho GTPase activating protein 5)
- HSP90B1 (heat shock protein 90 beta family member 1)
- CD2AP (CD2 associated protein)
- MUC4 (mucin 4, cell surface associated)
- LAMA4 (laminin subunit alpha 4)
- HLA-B (major histocompatibility complex, class I, B)
- IGFBP3 (insulin like growth factor binding protein 3)
- HLA-E (major histocompatibility complex, class I, E)
- OSBPL3 (oxysterol binding protein like 3)
- KLF5 (KLF transcription factor 5)
- ATP1B1 (ATPase Na+/K+ transporting subunit beta 1)
- SERPINB1 (serpin family B member 1)
- RPS24 (ribosomal protein S24)
- RPLP1 (ribosomal protein lateral stalk subunit P1)
- TMEM123 (transmembrane protein 123)
- SOX4 (SRY-box transcription factor 4)
- ITGA2 (integrin subunit alpha 2)
- RPL34 (ribosomal protein L34)
- S100A6 (S100 calcium binding protein A6)
- SORBS2 (sorbin and SH3 domain containing 2)
- EHBP1 (EH domain binding protein 1)
- GNAS (GNAS complex locus)
- FTH1 (ferritin heavy chain 1)
- PLEKHA5 (pleckstrin homology domain containing A5)
- SULF2 (sulfatase 2)
- TNFSF10 (TNF superfamily member 10)
- KPNB1 (karyopherin subunit beta 1)
- ANKRD10 (ankyrin repeat domain 10)
- HMGB1 (high mobility group box 1)
- CD44 (CD44 molecule (IN blood group))
- BZW1 (basic leucine zipper and W2 domains 1)
- INPP4B (inositol polyphosphate-4-phosphatase type II B)
- MAML2 (mastermind like transcriptional coactivator 2)
- YWHAZ (tyrosine 3-monooxygenase/tryptophan 5-monooxygenase activation protein zeta)
- ERC2 (ELKS/RAB6-interacting/CAST family member 2)
- RPL38 (ribosomal protein L38)
- PARP14 (poly(ADP-ribose) polymerase family member 14)
- RPS27A (ribosomal protein S27a)
- MMP7 (matrix metallopeptidase 7)
- ITGBL1 (integrin subunit beta like 1)
- PDLIM5 (PDZ and LIM domain 5)
- MYO1E (myosin IE)
- ACTN4 (actinin alpha 4)
- SERPINB6 (serpin family B member 6)
- HLA-C (major histocompatibility complex, class I, C)
- LRRFIP1 (LRR binding FLII interacting protein 1)
- LAMB3 (laminin subunit beta 3)
- MUC20 (mucin 20, cell surface associated)
- ANLN (anillin, actin binding protein)
- AKAP12 (A-kinase anchoring protein 12)
- MECOM (MDS1 and EVI1 complex locus)
- ARHGEF3 (Rho guanine nucleotide exchange factor 3)
- MYL12A (myosin light chain 12A)
- HERC4 (HECT and RLD domain containing E3 ubiquitin protein ligase 4)
- NT5C2 (5'-nucleotidase, cytosolic II)
- SLC12A2 (solute carrier family 12 member 2)
- THRB (thyroid hormone receptor beta)
- ASPH (aspartate beta-hydroxylase)
- WDR45B (WD repeat domain 45B)
- MYOF (myoferlin)
- KDM3A (lysine demethylase 3A)
- TAS2R14 (taste 2 receptor member 14)
- C6orf132 (chromosome 6 open reading frame 132)
- ITPRID2 (ITPR interacting domain containing 2)
- CAV1 (caveolin 1)
- RAB11FIP1 (RAB11 family interacting protein 1)
- NPEPPS (aminopeptidase puromycin sensitive)
- F3 (coagulation factor III, tissue factor)
- MAP3K13 (mitogen-activated protein kinase kinase kinase 13)
- PDE4D (phosphodiesterase 4D)
- CAVIN1 (caveolae associated protein 1)
- CD55 (CD55 molecule (Cromer blood group))
- GULP1 (GULP PTB domain containing engulfment adaptor 1)
- RPL37A (ribosomal protein L37a)
- ZBTB20 (zinc finger and BTB domain containing 20)
- KLF3 (KLF transcription factor 3)
- PLEKHA7 (pleckstrin homology domain containing A7)
- ZNF217 (zinc finger protein 217)
- EGFR (epidermal growth factor receptor)
- ZMYND8 (zinc finger MYND-type containing 8)
- ANKIB1 (ankyrin repeat and IBR domain containing 1)
